# LY-294002-5942

Organism: Homo sapiens
Source: Harmonizome dataset CMAP Signatures of Differentially Expressed Genes for Small Molecules
Set type: small molecule perturbation
Association: gene-small molecule associations by differential expression of gene following small molecule perturbation
Measurement: gene expression by microarray

Increased expression (99):
ANKRD36, AP2A2, AP2B1, APBB3, APOC1, AURKA, BAAT, BCL6, BICD1, BMP1, BTBD18, CA5B, CAMK2B, CCDC28A, CCNG2, CDK13, CEP135, CIRSR, CLCN7, CNNM2, CPS1, CPT2, DCN, DDR1-DT, DENND3,
ELK3, ELK4, EML3, ERG28, ERMAP, GAREM1, H2AC25, H2BC21, H2BC4, H2BC8, HBP1, HDLBP, HEXIM1, HNRNPD, IFT54, IL17RB, IRS2, ITGA7, JRK, KLF6, KLHL24, KMO, KMT5A, LPAR6, MAP2K7,
MAP7, MAPK8IP3, MBTD1, MCTP1, MCTP2, MT1H, MT1HL1, MT1X, MXD4, NF1, NMT2, NNMT, NUMA1, PATJ, PDGFB, PELO, PIK3R1, PIM1, PNRC1, PRB1, PRKAG2, RGS12, RO60, RPS6KA2, SCN1B,
SERPINI1, SFI1, SFTPB, SLC4A7, STON1, TESK2, TEX261, TFPI, TIGD6, TK2, TLE2, TM4SF1, TMSB15A, TXNRD3, URB1, VAMP1, VIPR2, WIZ, WWOX, ZBTB20, ZFHX3, ZMIZ2, ZNF667, ZNF862

Decreased expression (98):
- AATF (apoptosis antagonizing transcription factor)
- ACADS (acyl-CoA dehydrogenase short chain)
- ACTR3B (actin related protein 3B)
- ADAM3A (ADAM metallopeptidase domain 3A (pseudogene))
- ADAMTS3 (ADAM metallopeptidase with thrombospondin type 1 motif 3)
- ADGRB2 (adhesion G protein-coupled receptor B2)
- ADORA2B (adenosine A2b receptor)
- ALDH18A1 (aldehyde dehydrogenase 18 family member A1)
- ASAP1-IT1 (ASAP1 intronic transcript 1)
- ATAD5 (ATPase family AAA domain containing 5)
- ATG16L1 (autophagy related 16 like 1)
- BAG2 (BAG cochaperone 2)
- BDNF (brain derived neurotrophic factor)
- C1orf159 (chromosome 1 open reading frame 159)
- CCDC85C (coiled-coil domain containing 85C)
- CCDC86 (coiled-coil domain containing 86)
- CCP110 (centriolar coiled-coil protein 110)
- CDC42EP1 (CDC42 effector protein 1)
- CDC6 (cell division cycle 6)
- CHRNA5 (cholinergic receptor nicotinic alpha 5 subunit)
- CISH (cytokine inducible SH2 containing protein)
- COA7 (cytochrome c oxidase assembly factor 7)
- CPAP (centrosome assembly and centriole elongation protein)
- CRELD1 (CRELD disulfide isomerase 1)
- CRY2 (cryptochrome circadian regulator 2)
- CWF19L1 (CWF19 like cell cycle control factor 1)
- CXCL1 (C-X-C motif chemokine ligand 1)
- DDIT4 (DNA damage inducible transcript 4)
- DNAJA4 (DnaJ heat shock protein family (Hsp40) member A4)
- DOLK (dolichol kinase)
- ECHDC1 (ethylmalonyl-CoA decarboxylase 1)
- EEF2KMT (eukaryotic elongation factor 2 lysine methyltransferase)
- EN1 (engrailed homeobox 1)
- EN2 (engrailed homeobox 2)
- EYA3 (EYA transcriptional coactivator and phosphatase 3)
- FAABTP (fatty acid amide binding transmembrane protein)
- FAAP100 (FA core complex associated protein 100)
- FBXW7 (F-box and WD repeat domain containing 7)
- FGFBP1 (fibroblast growth factor binding protein 1)
- GEMIN7 (gem nuclear organelle associated protein 7)
- GFOD1 (Gfo/Idh/MocA-like oxidoreductase domain containing 1)
- GPR39 (G protein-coupled receptor 39)
- GPR85 (G protein-coupled receptor 85)
- H3C1 (H3 clustered histone 1)
- HAS2 (hyaluronan synthase 2)
- HOOK1 (hook microtubule tethering protein 1)
- HOXA1 (homeobox A1)
- HSPA4L (heat shock protein family A (Hsp70) member 4 like)
- HSPB8 (heat shock protein family B (small) member 8)
- IL7R (interleukin 7 receptor)
- KBTBD11 (kelch repeat and BTB domain containing 11)
- KCNN1 (potassium calcium-activated channel subfamily N member 1)
- KIRREL1 (kirre like nephrin family adhesion molecule 1)
- KRT34 (keratin 34)
- MAGEA3 (MAGE family member A3)
- MAGEA6 (MAGE family member A6)
- MCRS1 (microspherule protein 1)
- MDFI (MyoD family inhibitor)
- NOL6 (nucleolar protein 6)
- NTSR1 (neurotensin receptor 1)
- OSR2 (odd-skipped related transciption factor 2)
- OXTR (oxytocin receptor)
- PAK3 (p21 (RAC1) activated kinase 3)
- PAK6 (p21 (RAC1) activated kinase 6)
- PALMD (palmdelphin)
- PER3 (period circadian regulator 3)
- PITPNM1 (phosphatidylinositol transfer protein membrane associated 1)
- PLEKHA2 (pleckstrin homology domain containing A2)
- POLR1G (RNA polymerase I subunit G)
- PRAME (PRAME nuclear receptor transcriptional regulator)
- PRDM12 (PR/SET domain 12)
- PRR4 (proline rich 4)
- PUS1 (pseudouridine synthase 1)
- RINT1 (RAD50 interactor 1)
- RPUSD2 (RNA pseudouridine synthase domain containing 2)
- RRP9 (ribosomal RNA processing 9, U3 small nucleolar RNA binding protein)
- RRS1 (regulator of ribosome synthesis 1)
- SEMA3A (semaphorin 3A)
- SLC2A6 (solute carrier family 2 member 6)
- SMYD5 (SMYD family member 5)
- SOBP (sine oculis binding protein homolog)
- SOX12 (SRY-box transcription factor 12)
- SYT13 (synaptotagmin 13)
- TCTN2 (tectonic family member 2)
- TFCP2L1 (transcription factor CP2 like 1)
- TIGAR (TP53 induced glycolysis regulatory phosphatase)
- TIPIN (TIMELESS interacting protein)
- TNFRSF12A (TNF receptor superfamily member 12A)
- TRAPPC14 (trafficking protein particle complex subunit 14)
- TRIB3 (tribbles pseudokinase 3)
- TRIM21 (tripartite motif containing 21)
- TRMU (tRNA mitochondrial 2-thiouridylase)
- UTP20 (UTP20 small subunit processome component)
- WDR18 (WD repeat domain 18)
- ZHX2 (zinc fingers and homeoboxes 2)
- ZNF492 (zinc finger protein 492)
- ZNF668 (zinc finger protein 668)
- ZNF770 (zinc finger protein 770)
